Gene set: CRCGN014_HEPG2_3H:A20
Species: Homo sapiens
Database: Harmonizome dataset Carcinogenome Chemical Perturbation Carcinogenicity Signatures
Description: 4-nitrosomorpholine 20.91 um perturbation at 3 h in HEPG2 (Carcinogenome)
Set type: small molecule perturbation
Association: gene-small molecule perturbation associations by differential expression of gene following small molecule perturbation
Measurement: gene expression by L1000 assay

Increased expression (31):
- MLLT11 (MLLT11 transcription factor 7 cofactor)
- ABCC5 (ATP binding cassette subfamily C member 5)
- ZNF589 (zinc finger protein 589)
- CLPX (caseinolytic mitochondrial matrix peptidase chaperone subunit X)
- PPARG (peroxisome proliferator activated receptor gamma)
- P4HTM (prolyl 4-hydroxylase, transmembrane)
- TIAM1 (TIAM Rac1 associated GEF 1)
- SKIC8 (SKI8 subunit of superkiller complex)
- LOC122526780 (uncharacterized LOC122526780)
- CHN1 (chimerin 1)
- MAP7 (microtubule associated protein 7)
- UBQLN2 (ubiquilin 2)
- TREM1 (triggering receptor expressed on myeloid cells 1)
- IKBKE (inhibitor of nuclear factor kappa B kinase subunit epsilon)
- RFNG (RFNG O-fucosylpeptide 3-beta-N-acetylglucosaminyltransferase)
- TBP (TATA-box binding protein)
- GPER1 (G protein-coupled estrogen receptor 1)
- SNAP25 (synaptosome associated protein 25)
- KDM5A (lysine demethylase 5A)
- SSBP2 (single stranded DNA binding protein 2)
- TXNL4B (thioredoxin like 4B)
- MEST (mesoderm specific transcript)
- NUDT9 (nudix hydrolase 9)
- PLSCR3 (phospholipid scramblase 3)
- CHMP6 (charged multivesicular body protein 6)
- PSMA4 (proteasome 20S subunit alpha 4)
- ICAM1 (intercellular adhesion molecule 1)
- SFTPB (surfactant protein B)
- MRPL16 (mitochondrial ribosomal protein L16)
- EXOSC9 (exosome component 9)
- TIMM22 (translocase of inner mitochondrial membrane 22)

Decreased expression (18):
UGDH, CDC25B, CCNB1, CDC20, DNAJA3, LYPLA1, AZGP1, TLR4, HMGCS1, TCTN1, TM9SF2, EDEM1, RGS2, CCNB2, TOR1A, JRKL, ALCAM, AVIL
